alfaxalone-5451
Homo sapiens, Harmonizome dataset CMAP Signatures of Differentially Expressed Genes for Small Molecules

Set type: small molecule perturbation
Association: gene-small molecule associations by differential expression of gene following small molecule perturbation
Measurement: gene expression by microarray

Increased expression (98):
- INHBE (inhibin subunit beta E)
- XRCC4 (X-ray repair cross complementing 4)
- CYP24A1 (cytochrome P450 family 24 subfamily A member 1)
- DPF1 (double PHD fingers 1)
- ABL2 (ABL proto-oncogene 2, non-receptor tyrosine kinase)
- TK2 (thymidine kinase 2)
- COL1A1 (collagen type I alpha 1 chain)
- RAB3IL1 (RAB3A interacting protein like 1)
- PPP1R15A (protein phosphatase 1 regulatory subunit 15A)
- NDST1 (N-deacetylase and N-sulfotransferase 1)
- RAD52 (RAD52 DNA repair protein)
- CAPN9 (calpain 9)
- ERG28 (ergosterol biosynthesis 28 homolog)
- UCHL1 (ubiquitin C-terminal hydrolase L1)
- OR10J1 (olfactory receptor family 10 subfamily J member 1)
- DSC3 (desmocollin 3)
- HCRT (hypocretin neuropeptide precursor)
- BCL2 (BCL2 apoptosis regulator)
- AMPD1 (adenosine monophosphate deaminase 1)
- CCNK (cyclin K)
- FOXG1 (forkhead box G1)
- LRP1B (LDL receptor related protein 1B)
- ZFHX4 (zinc finger homeobox 4)
- ABCC3 (ATP binding cassette subfamily C member 3)
- STK17B (serine/threonine kinase 17b)
- CD79A (CD79a molecule)
- CCL22 (C-C motif chemokine ligand 22)
- N4BP2L2-IT2 (N4BPL2 intronic transcript 2)
- TSC22D4 (TSC22 domain family member 4)
- SLC30A3 (solute carrier family 30 member 3)
- PSAT1 (phosphoserine aminotransferase 1)
- ENPEP (glutamyl aminopeptidase)
- BCL11A (BCL11 transcription factor A)
- ABCA7 (ATP binding cassette subfamily A member 7)
- MYEF2 (myelin expression factor 2)
- PGAP4 (post-GPI attachment to proteins GalNAc transferase 4)
- SLC16A4 (solute carrier family 16 member 4)
- C1orf54 (chromosome 1 open reading frame 54)
- VN1R1 (vomeronasal 1 receptor 1)
- GYPB (glycophorin B (MNS blood group))
- DCBLD2 (discoidin, CUB and LCCL domain containing 2)
- GSK3A (glycogen synthase kinase 3 alpha)
- STARD3 (StAR related lipid transfer domain containing 3)
- BMP2K (BMP2 inducible kinase)
- MCM3AP (minichromosome maintenance complex component 3 associated protein)
- NF1 (neurofibromin 1)
- ZNF551 (zinc finger protein 551)
- LAMC2 (laminin subunit gamma 2)
- GHRHR (growth hormone releasing hormone receptor)
- CHRNA4 (cholinergic receptor nicotinic alpha 4 subunit)
- CD3D (CD3 delta subunit of T-cell receptor complex)
- ALS2CL (ALS2 C-terminal like)
- HDAC7 (histone deacetylase 7)
- NFKBIL1 (NFKB inhibitor like 1)
- EXOSC1 (exosome component 1)
- ASB4 (ankyrin repeat and SOCS box containing 4)
- PKD1L1-AS1 (PKD1L1 antisense RNA 1)
- GSTT4 (glutathione S-transferase theta 4)
- RRH (retinal pigment epithelium-derived rhodopsin homolog)
- CD1A (CD1a molecule)
- VAV2 (vav guanine nucleotide exchange factor 2)
- GK (glycerol kinase)
- EMP1 (epithelial membrane protein 1)
- KLRB1 (killer cell lectin like receptor B1)
- TENT5C (terminal nucleotidyltransferase 5C)
- RPL23AP32 (ribosomal protein L23a pseudogene 32)
- PIGR (polymeric immunoglobulin receptor)
- EPHA1 (EPH receptor A1)
- POFUT1 (protein O-fucosyltransferase 1)
- NR4A2 (nuclear receptor subfamily 4 group A member 2)
- ANGPT4 (angiopoietin 4)
- C1RL (complement C1r subcomponent like)
- TRAV8-3 (T cell receptor alpha variable 8-3)
- KDM8 (lysine demethylase 8 (putative))
- CHST2 (carbohydrate sulfotransferase 2)
- HFE (homeostatic iron regulator)
- EXOSC2 (exosome component 2)
- VHL (von Hippel-Lindau tumor suppressor)
- CLBA1 (clathrin binding box of aftiphilin containing 1)
- IFI6 (interferon alpha inducible protein 6)
- PNLIPRP2 (pancreatic lipase related protein 2 (gene/pseudogene))
- CCDC85C (coiled-coil domain containing 85C)
- H2BC15 (H2B clustered histone 15)
- EGFR (epidermal growth factor receptor)
- UTRN (utrophin)
- CEACAM5 (CEA cell adhesion molecule 5)
- SLC6A9 (solute carrier family 6 member 9)
- ELSPBP1 (epididymal sperm binding protein 1)
- PDE6B (phosphodiesterase 6B)
- PTPN22 (protein tyrosine phosphatase non-receptor type 22)
- FZR1 (fizzy and cell division cycle 20 related 1)
- CNMD (chondromodulin)
- S100A8 (S100 calcium binding protein A8)
- JAK3 (Janus kinase 3)
- KMT2A (lysine methyltransferase 2A)
- AP2A2 (adaptor related protein complex 2 subunit alpha 2)
- H4C5 (H4 clustered histone 5)
- COL5A1 (collagen type V alpha 1 chain)

Decreased expression (100):
- ABCB8 (ATP binding cassette subfamily B member 8)
- ACTG2 (actin gamma 2, smooth muscle)
- ADCY6 (adenylate cyclase 6)
- ADCY7 (adenylate cyclase 7)
- AHDC1 (AT-hook DNA binding motif containing 1)
- ALPK1 (alpha kinase 1)
- AOC2 (amine oxidase copper containing 2)
- ARHGEF17 (Rho guanine nucleotide exchange factor 17)
- ASB9 (ankyrin repeat and SOCS box containing 9)
- ATP8B2 (ATPase phospholipid transporting 8B2)
- B9D2 (B9 domain containing 2)
- BAP1 (BRCA1 associated deubiquitinase 1)
- C10orf95 (chromosome 10 open reading frame 95)
- C19orf73 (chromosome 19 open reading frame 73)
- C8ORF60
- CARF (calcium responsive transcription factor)
- CBR4 (carbonyl reductase 4)
- CBX8 (chromobox 8)
- CCDC121 (coiled-coil domain containing 121)
- CLCF1 (cardiotrophin like cytokine factor 1)
- CRABP1 (cellular retinoic acid binding protein 1)
- CRLF1 (cytokine receptor like factor 1)
- CRY2 (cryptochrome circadian regulator 2)
- DBF4B (DBF4B-CDC7 kinase regulatory subunit)
- DENND4A (DENN domain containing 4A)
- DGAT1 (diacylglycerol O-acyltransferase 1)
- DSCAM (DS cell adhesion molecule)
- DYRK3 (dual specificity tyrosine phosphorylation regulated kinase 3)
- EHBP1L1 (EH domain binding protein 1 like 1)
- EMID1 (EMI domain containing 1)
- EMSY (EMSY transcriptional repressor, BRCA2 interacting)
- ERCC6 (ERCC excision repair 6, chromatin remodeling factor)
- FAM110B (family with sequence similarity 110 member B)
- FBXO4 (F-box protein 4)
- GBP2 (guanylate binding protein 2)
- GCNT1 (glucosaminyl (N-acetyl) transferase 1)
- GPNMB (glycoprotein nmb)
- GSTT1 (glutathione S-transferase theta 1)
- GTF2F2 (general transcription factor IIF subunit 2)
- H4C1 (H4 clustered histone 1)
- HERC5 (HECT and RLD domain containing E3 ubiquitin protein ligase 5)
- HHAT (hedgehog acyltransferase)
- IL17RA (interleukin 17 receptor A)
- INO80D (INO80 complex subunit D)
- INPP5J (inositol polyphosphate-5-phosphatase J)
- IRF2BP1 (interferon regulatory factor 2 binding protein 1)
- ITGA2 (integrin subunit alpha 2)
- KCTD7 (potassium channel tetramerization domain containing 7)
- KLRG1 (killer cell lectin like receptor G1)
- LEFTY1 (left-right determination factor 1)
- LINC00597 (long independently transcribed non-coding RNA 597)
- LMNB1 (lamin B1)
- LOC100286895 (cell division cycle 27 homolog pseudogene)
- LRP2 (LDL receptor related protein 2)
- LRP5L (LDL receptor related protein 5 like (pseudogene))
- LRRC8E (leucine rich repeat containing 8 VRAC subunit E)
- MAB21L4 (mab-21 like 4)
- MAGI1 (membrane associated guanylate kinase, WW and PDZ domain containing 1)
- MRPS18C (mitochondrial ribosomal protein S18C)
- MUC3A (mucin 3A, cell surface associated)
- NAA80 (N-alpha-acetyltransferase 80, NatH catalytic subunit)
- NIPAL2 (NIPA like domain containing 2)
- NOD1 (nucleotide binding oligomerization domain containing 1)
- NUDT18 (nudix hydrolase 18)
- ODAD2 (outer dynein arm docking complex subunit 2)
- OSGIN1 (oxidative stress induced growth inhibitor 1)
- PDE12 (phosphodiesterase 12)
- PHLPP1 (PH domain and leucine rich repeat protein phosphatase 1)
- PIGL (phosphatidylinositol glycan anchor biosynthesis class L)
- PLD3 (phospholipase D family member 3)
- PRR14L (proline rich 14 like)
- PSG4 (pregnancy specific beta-1-glycoprotein 4)
- PTK6 (protein tyrosine kinase 6)
- RAB11FIP5 (RAB11 family interacting protein 5)
- RASSF8 (Ras association domain family member 8)
- RUSC2 (RUN and SH3 domain containing 2)
- SAMHD1 (SAM and HD domain containing deoxynucleoside triphosphate triphosphohydrolase 1)
- SAYSD1 (SAYSVFN motif domain containing 1)
- SCN1B (sodium voltage-gated channel beta subunit 1)
- SERPINE2 (serpin family E member 2)
- SIRT6 (sirtuin 6)
- SLC20A2 (solute carrier family 20 member 2)
- SMPD2 (sphingomyelin phosphodiesterase 2)
- SPATA7 (spermatogenesis associated 7)
- STRA6 (signaling receptor and transporter of retinol STRA6)
- TAB1 (TGF-beta activated kinase 1 (MAP3K7) binding protein 1)
- TARP (TCR gamma alternate reading frame protein)
- THAP7 (THAP domain containing 7)
- THRAP3 (thyroid hormone receptor associated protein 3)
- TMC5 (transmembrane channel like 5)
- TNKS2 (tankyrase 2)
- TRAIP (TRAF interacting protein)
- TRPV6 (transient receptor potential cation channel subfamily V member 6)
- TUBA3C (tubulin alpha 3c)
- ULBP2 (UL16 binding protein 2)
- WDR4 (WDR4 tRNA N7-guanosine methyltransferase non-catalytic subunit)
- ZFP37 (ZFP37 zinc finger protein)
- ZNF557 (zinc finger protein 557)
- ZNF804A (zinc finger protein 804A)
- ZNF816 (zinc finger protein 816)
